# A549 SRT3025 HCL 100NM 72H

Organism: Homo sapiens
Source: Enrichr library Sciplex Drug Perturbation Signatures 2025
Set type: genes differentially expressed after treatment with a drug or compound
Resource: https://jaspar.elixir.no/

Up-regulated or higher (498):
PDK4 MCU MANBA DENND1A GGT7 NCOA3 AEBP2 JDP2 WDR72 EIF2AK4 RPSA TMEM260 TMOD3 KIF3B TPM4 LMNA PHF21A SLC33A1 DDX50 YAP1 OGDH VCAN UBXN4 NR2C1 SUCO
PAPPA UBAP1 NR4A1 GABRB3 RPS6KA3 ALCAM HELB C1D LDLRAD4 PDLIM5 CDK12 LOC102724023 RNF19A HMBOX1 FBXL7 DLGAP3 TXN2 GRK3 SHTN1 PAFAH1B1 RSL24D1 SLC7A11 EFNA5 MOV10 SVEP1
PLCD3 CSPP1 EMSY IGFBP3 PDE7A KANK1 RUFY2 WDPCP NECTIN2 PDPR RHOA SSH1 UTRN PLEKHA5 CDC73 TMEM41A EVPL KIAA0319 MYADM ZXDC IL15 P3H2 TUG1 MTOR SPRED1
USP9Y PPIB HSPA9 BCAS1 CTNND1 RPS7 ANXA5 FGG PDE4B KCNK6 PPP4R3A OTUD5 FAM177A1 XRRA1 ACBD3 CALU METTL15 MYOF VPS13B ANKRD27 NFAT5 PTGES2 SRGN GNG12 GFPT1
GALK2 PDE10A ATAD2B ABCC3 NKRF TLK2 RSL1D1 THOC2 FNDC3B TRAM1 CLIC4 LGALS12 GPRC5A KDM7A PPP1R21 NRG1 DIP2C PAWR FOSL1 RALGAPA1 PHLDB2 PATJ ERGIC1 THSD4 RRBP1
DDX56 TBC1D16 ESYT2 ARL6 SPATS2 RBFOX2 ARHGEF3 RBM39 ETFA NFX1 SLC16A3 CYP20A1 CSGALNACT1 NCOA6 PDE8B FAM107B ARIH1 ZNHIT6 HSPD1 RAB1A KLF5 MCM3AP CREBBP IGSF1 SH3RF1
NR4A3 TANC2 ERC1 GBE1 AHCYL2 ACAP2 WASHC5 NEDD4 COL5A2 VCL NOVA1 CCNL1 CUL3 FCGBP CAMK2D AREG RAI1 CPSF7 STIM1 DSCAML1 ARHGAP18 CACNA1D ST6GAL2 MGST3 RIMKLB
LGSN ARFGEF2 RORA CACNA2D1 LTAP1 EXOC6B SLC2A3 MEGF8 KMT5B ALDH18A1 TTC39C IGF1R PTGR1 WASF2 FARP2 SPATA7 MAFF SYT17 PLIN3 ITPR2 CASD1 HEATR5B CNTN1 TTC21B IFT172
EEF1A2 ANKRD11 LARP1B NDFIP1 THSD7A CYTH3 PDE4D AK1 FGB KMT2C AHCTF1 FGA ECHDC2 TSPAN14 PLSCR4 GCC2 DOCK4 MAGT1 TMEM39A DYNLRB1 BCAS3 PGK1 PTK2 SLC2A13 AKAP12
AHNAK CLASP2 CPEB4 CEP126 GPCPD1 RAP1B DLGAP4 PAN3 NUDT19 HERC4 CYTH1 PVR LRMDA FAU CEACAM1 COL4A5 SOX9 PSD3 ARHGAP26 ZNF292 TC2N ZNF638 MRPL41 EHBP1 PICALM
BNIP3L BNIP2 SLC35E3 EYA3 IDH3A ADCY9 HNRNPA1 PIKFYVE FRMD3 VIL1 PRAG1 TGFBI EGFR AKAP8L ARF4 ARB2A GOLM1 PTPRM FBXL20 PGRMC2 SUMF1 OPHN1 UNC13A TFDP2 PDXDC1
KIAA1958 ZNF335 SLMAP BICC1 NSMCE2 LPGAT1 DOCK5 SH3D19 CUX1 CDS2 TMEM164 NAV1 IFNAR1 BABAM2 RAD23B ZFAND6 GOLGA2 KIAA1671 ERICH1 CAPN2 RABGAP1L HBP1 SLC25A21 AGFG1 TMEM131
TBC1D4 NDEL1 FNBP1L AKAP13 TNKS MUC5B CLIP2 AXL SNRPD3 TLK1 SYAP1 CHD9 MAP3K5 PLAUR TFPI PPIG RICTOR HEATR5A MIA3 FOSL2 SHANK2 TNPO1 TRAPPC6A MKLN1 TENM3
RNF145 KDM2B NIPBL TNFRSF21 CAMKMT LTBP1 CAPZB IGF2BP2 NUMBL UBR5 HACD1 PHTF2 MB21D2 ZNHIT1 HSP90B1 COL4A6 EVA1C PRKD3 HNRNPC SKIC3 COQ10B SPHK2 PHLPP1 ANXA7 RPL13A
IST1 CEMIP2 WDR33 ITGB4 AZIN1 LMCD1 UTY PYGL YWHAQ ARHGAP35 TJP1 RCN1 TTC19 ESCO1 TIMP1 SOX4 ZNF367 PLD5 ARMC9 ITCH PDE8A SLC38A2 MUC5AC ETV6 TXNRD1
RIOK3 PDK3 FAM168B WSB1 CYP24A1 DFFA KDM3A MINDY2 NKTR TIPARP SPG11 PER2 CERT1 LNPEP CNTNAP3 EGR1 RBM3 ZC3H8 MYH9 SUB1 TPM1 ETV3 PTPRA USP9X JUN
RPS6 LYPLA1 WDR35 SRRM2 SNRNP70 CFH PTBP3 DYNC2I1 RPL32 CD99L2 SMAD2 TM4SF1 PCDH9 FN1 BMPR1B MAST4 SPPL3 ABLIM1 PROSER2 CP NUDCD3 EIPR1 ING5 RARRES1 SUSD1
LIMCH1 RAB2A FOS PABPC1 NEK7 ZNF518A FNDC3A NEDD9 TMEM123 UBTD2 RPS8 G3BP1 EML4 PRKAA1 ITGB5 CDC42BPA CD55 SMYD3 ZKSCAN5 NR1D2 ITGAV ANKH ZFHX3 DDX6 HILPDA
SVIL GULP1 TRERF1 KIFC3 MYO9A RBM33 MEF2D CNTNAP3B RPAP2 ZMAT4 FOSB YIPF4 PDE7B ABR ARHGAP12 YWHAZ RPS11 KLHL5 TEAD1 CSNK1D TFB2M BEND7 LONP2 GPATCH2 P3H4
NECTIN3 CPLANE1 SLC23A1 RPAIN NOSTRIN FILIP1 EZR PUM1 EIF4G3 AGR2 NEMF BTG1 CNOT9 NTN4 PTGS2 PTK2B SENP6 RFX2 TBC1D8 LINGO2 GOLPH3 ADAM9 ERCC1

Down-regulated or lower (500):
ABCC1 ABCC2 ABCC4 ABHD12 ABHD2 ABI2 ABTB2 ABTB3 ACACA ACLY ACTN4 ACTR3 ADAM10 AHNAK2 AKR1B1 AKR1B10 AKR1C1 AKR1C2 AKR1C3 ALDH1A1 ALDH3A1 ANKFY1 ANKRD17 ANKRD28 ANO6
ANXA1 ANXA2 ARHGAP11B ARHGAP21 ARHGAP24 ARHGAP29 ARHGDIA ARID1A ARID4B ARTN ASAP1 ASH1L ASPH ATAD2 ATAD5 ATP2B1 ATRX ATXN1 B4GALT5 BAIAP2L1 BAX BAZ1A BAZ1B BCL2L1 BDP1
BICDL1 BIRC6 BPTF BRCA1 BRD10 BRI3BP BTBD9 CA12 CALR CAMSAP1 CAMSAP2 CBX1 CBX5 CCDC88A CCND1 CD44 CD63 CD81 CDK5RAP2 CDK6 CENPF CENPI CENPP CEP170 CEP350
CERS6 CHCHD3 CHD1 CHD4 CHD8 CHST11 CKAP4 CLASP1 CLASRP CLINT1 CLPTM1 CLTC CMIP COG4 COX8A CPSF6 CRLS1 CSE1L CSNK2A2 CTBP2 CTSD CUL1 CYB5B CYRIB DAG1
DARS1 DCDC2 DDX46 DENND10 DENND4A DHDDS DHRS3 DHRS7B DIAPH1 DIAPH3 DIP2B DLG5 DNAJC5 DNAJC7 DOCK10 DPM1 DST DTL DTNB DYNC1H1 DYNC1LI1 EFTUD2 EIF3A EIF5AL1 EIF5B
ELOVL5 ELP4 ENAH ENO1 EPHX1 EPRS1 ERC2 ERCC6L2 EXD3 EXOC4 FADS2 FAF1 FAM135A FAM168A FANCI FARSB FBXO11 FBXW4 FHIT FLNA FOXJ3 FOXK2 FTH1 FTL FTO
FUT8 GALNT11 GAPDH GATAD2A GATAD2B GCLC GCLM GCNT2 GGNBP2 GMDS GNB1 GON4L GOT2 GPR39 GPX2 GRAMD1A GRB2 GRIN2B GSK3B GSR GSTCD GSTP1 GTF2I GTF3C2 H2AC6
HACD2 HACD3 HEATR1 HIF1A HIP1 HIPK3 HM13 HSP90AA1 IBTK IGF2BP3 IGFBP4 IMMP2L IQCB1 ITPA JAG1 JMJD1C KANK2 KANSL1 KATNBL1 KCMF1 KDELR1 KHDC4 KIF14 KIF18B KIF3C
KLF12 KLHDC4 KPNB1 KRT18 KRT7 KRT8 KYNU LAMC1 LAPTM4B LARP1 LARS1 LCORL LDHB LHFPL2 LIN9 LPAR1 LPP LRBA LRIF1 LRP8 LRPAP1 LRPPRC LY6E MAML2 MAML3
MAP1B MAP3K20 MAP3K21 MAP7 MBD4 MBNL1 MCM10 MDM2 MED12 MED13 MED13L MEGF9 MELTF METTL2A METTL2B MGLL MGST1 MKI67 MLEC MLLT3 MLXIP MORF4L2 MPG MPZ MRPS27
MRPS34 MRPS35 MRTFA MSH3 MSRB3 MUSK MYEOV MYO10 MYO1E MYO5A MYO5C NAA50 NCAPD2 NCKAP1 NCOA2 NF1 NFATC3 NHP2 NOP56 NPEPPS NQO1 NR6A1 NRCAM NRDC NRF1
NRG2 NRIP1 NSD2 NSD3 NT5C3A NUCKS1 NUDC NUP153 NUP214 OLA1 OSBPL10 P4HB PA2G4 PARD3 PARN PCDHB16 PCYOX1 PDE3A PDZD8 PFN1 PHACTR4 PHB1 PHGDH PIGL PIK3C2A
PIP4K2A PKM PLEKHM2 PLPP1 PNPT1 POGZ POLA1 POLE POLK POLR1A POTEF PPM1F PPM1G PPP4R3B PPP6R3 PRC1 PRELID2 PRKAR2A PRKCA PRKCE PRKCSH PRKD2 PRKDC PROC PRRC2C
PSMB2 PSMD14 PSMD8 PSME4 PTBP2 PTMS PTPN11 PTPRJ PTPRK PTPRS PUM2 RAB10 RAB3GAP2 RABEPK RAD51B RALGAPA2 RASA2 RASAL2 RASSF8 RBBP4 RBFOX3 RBL1 RBMS1 RDH11 REV3L
RFX7 RNF13 RPH3AL RPL23A RPLP1 RPRD1A RPS16 RPS3 RPS5 RSBN1L RSF1 RSRC1 RSRP1 RTN3 RTN4 S100A10 S100A4 S100A6 SAE1 SAMD5 SAMD8 SCCPDH SCD SCFD2 SCGB1D1
SCLT1 SEC11A SEC62 SEPTIN9 SERINC5 SETD5 SH3PXD2A SHCBP1 SLC19A1 SLC20A2 SLC30A6 SLC39A11 SLC3A2 SLC7A5 SLC9A2 SLCO3A1 SMAD3 SMAD6 SMC3 SMC4 SMCHD1 SMIM44 SMURF1 SNRPD2 SNX1
SNX13 SNX14 SNX29 SOCS5 SOCS6 SP3 SPAG1 SPATS2L SPNS1 SRBD1 SRPK2 SRSF10 SSH2 ST7L STAG2 STK40 STRN STXBP4 SUZ12 SYNJ2 TACC1 TACC2 TANK TAOK1 TAOK3
TASOR2 TAX1BP1 TBC1D2 TBCA TBCD TCF12 TFCP2 TGOLN2 THRB TKT TM7SF3 TMCC1 TMED3 TMEM248 TMPO TNFRSF1A TNS3 TOMM70 TOP2A TOP6BL TOPBP1 TP53 TPI1 TPX2 TRAF3
TRIM37 TRIP12 TRPM7 TTL TUBA1B TUBB TXLNG TXNL4A UBA2 UBA6 UBE2D2 UBE2L3 UBE2R2 UBE2Z UBL4A UBR3 UGDH UIMC1 UPF2 USP1 USP32 USP34 UTP20 UTP6 VCP
VEZT VMP1 VPS13A VPS72 VTI1A WBP11 WDR20 WDR62 WNK1 WWOX WWTR1 XPO1 XPR1 XRCC2 XRCC5 XXYLT1 YWHAB ZBTB38 ZDHHC17 ZEB1 ZMPSTE24 ZNF254 ZNF609 ZNFX1 ZZEF1
